Organism: Homo sapiens
Source: ChEA3 benchmark signatures
Content: genes that go down after a single transcription factor is knocked out, knocked down or overexpressed (GEO study)

Genes (245):
KIF3B, KLHL12, CAB39, NT5E, HSF1, H1-10, CCND3, DUSP5, H2AC19, NDRG1, MOK, PCYOX1L, ORAI3, PCBD1, SQOR, IL7R, CD151, WWC3, CHRNA5, SEMA3F, IL10RB, PLOD3, CTSD, ZNF395, RNF170,
STOML1, LOXL1, NBL1, HPD, BST2, COQ4, ABCG1, GNPDA1, HTRA1, SLC12A7, PCDHA1, SFN, MAN2A1, MT1H, PRKAG1, MLLT11, FCMR, GNAI2, PAQR4, ISG20, RAD23A, SERPINH1, BACE1, SUMO1, COTL1,
MT1E, GFUS, CTSL, HBA1, SH3BGRL3, SKAP2, NMB, PGLS, RAB11FIP2, ISG15, HSPB8, EPB41L4A-DT, PRKAR1A, ADAMTS3, STX4, GADD45A, GALE, EHBP1L1, C1S, IGFBP4, ACY1, IFIT3, SORL1, SLC41A3, CIB1,
ALDH9A1, FBXL12, CCS, BAG3, BLVRB, HGSNAT, RHOD, MTMR9, TSPAN4, TIMP4, TIMP1, TRIM26, TNFRSF1A, SERPINE1, P4HA2, TCEA2, TCIRG1, SLCO4A1, APMAP, S100A14, GPN1, MOAP1, ARMCX1, YIPF5, ACADVL,
PLGRKT, ALDH3A1, ABHD11, CTBS, BBS4, SLC8B1, ASL, PTK6, P3H4, CRELD1, HMOX1, SLC22A4, CLIC2, MT1X, TMEM214, ECHDC3, TRIOBP, CPA4, ITGA5, PLOD1, RHBDF2, MALL, DMBT1, FIBP, SLC35G2,
CYB5R1, DGKA, MT2A, NUP210, P4HTM, GMPR2, CLIC3, TMBIM6, MAN1B1, ZNF268, TMEM230, MTMR11, IVNS1ABP, TPRA1, IL13RA1, MT1HL1, ID1, MTRR, S100P, ZNF185, FAM86B1, H2BC21, PDZD2, PEX11B, NUCB1,
H2AC11, CRLF1, RHOC, GSTZ1, PRKD2, ERLIN1, ERLIN2, AHNAK2, ALDH3B1, SLC67A1, PLEKHB2, CD46, WBP2, ADM, H2AC6, APBB3, CRELD2, GDF15, ADCY7, PKIA, CLDN4, CDK18, NOTCH1, CHMP6, GPHRB,
NETO2, TXNIP, MT1F, ENGASE, QSOX1, H4C15, H1-0, GALT, RGS2, SH3TC1, SDC4, H3C10, LAMP3, FNDC3B, GINS4, CRIP2, HSPA4L, SMPDL3A, TSPYL4, PRRG4, DAAM1, MPZL1, HMGCL, OSBPL1A, CDCP1,
SLC38A10, MBOAT7, ULBP2, PRR13, PAPPA, ITGA3, KLF6, SULT1A1, RETREG1, ANPEP, CDA, IGF2R, PHACTR4, SZRD1, PEX6, SPR, FLOT2, TBL1X, DNASE1L1, ECE1, MICB, TNS2, FBXO4, MORC4, IFT70A,
CDKN1A, IGFBP6, USE1, VIPAS39, EMC9, FDXR, HSPH1, TCTA, HPCAL1, EIF4A2, SNRNP27, CRYAB, POLD4, RANGAP1, AHSA1, LMAN2L, CA12, COL4A4, ABCC3, CLIP2

Experiment: HSF1 KD HUMAN GSE3697 CREEDSID GENE 780 DOWN
